# diazoxide-2214

Organism: Homo sapiens
Source: Harmonizome dataset CMAP Signatures of Differentially Expressed Genes for Small Molecules
Set type: small molecule perturbation
Association: gene-small molecule associations by differential expression of gene following small molecule perturbation
Measurement: gene expression by microarray

Increased expression (97):
- ACE2 (angiotensin converting enzyme 2)
- ADPRM (ADP-ribose/CDP-alcohol diphosphatase, manganese dependent)
- AFDN (afadin, adherens junction formation factor)
- AKAP8L (A-kinase anchoring protein 8 like)
- ALDOB (aldolase, fructose-bisphosphate B)
- ALOX15B (arachidonate 15-lipoxygenase type B)
- AP2A2 (adaptor related protein complex 2 subunit alpha 2)
- APAF1 (apoptotic peptidase activating factor 1)
- ASAP3 (ArfGAP with SH3 domain, ankyrin repeat and PH domain 3)
- ATP11A (ATPase phospholipid transporting 11A)
- BORCS6 (BLOC-1 related complex subunit 6)
- C1QB (complement C1q B chain)
- CBL (Cbl proto-oncogene)
- CFAP69 (cilia and flagella associated protein 69)
- CHM (CHM Rab escort protein)
- COL6A1 (collagen type VI alpha 1 chain)
- COMMD4 (COMM domain containing 4)
- CRTC1 (CREB regulated transcription coactivator 1)
- DDR1-DT (DDR1 divergent transcript)
- DDX51 (DEAD-box helicase 51)
- DGCR8 (DGCR8 microprocessor complex subunit)
- DLX2 (distal-less homeobox 2)
- DMBT1 (deleted in malignant brain tumors 1)
- DOK2 (docking protein 2)
- EPHA5 (EPH receptor A5)
- ETV5 (ETS variant transcription factor 5)
- FBXW10B (F-box and WD repeat domain containing 10B)
- FGF16 (fibroblast growth factor 16)
- FH (fumarate hydratase)
- FKRP (fukutin related protein)
- FRMD1 (FERM domain containing 1)
- GABBR2 (gamma-aminobutyric acid type B receptor subunit 2)
- GIMAP6 (GTPase, IMAP family member 6)
- GPRIN2 (G protein regulated inducer of neurite outgrowth 2)
- HBEGF (heparin binding EGF like growth factor)
- HFE (homeostatic iron regulator)
- ICOSLG (inducible T cell costimulator ligand)
- KANSL1L (KAT8 regulatory NSL complex subunit 1 like)
- KCNH2 (potassium voltage-gated channel subfamily H member 2)
- KIR2DL3 (killer cell immunoglobulin like receptor, two Ig domains and long cytoplasmic tail 3)
- KMT2A (lysine methyltransferase 2A)
- LARP7 (La ribonucleoprotein 7, transcriptional regulator)
- LEFTY2 (left-right determination factor 2)
- LPL (lipoprotein lipase)
- MBNL2 (muscleblind like splicing regulator 2)
- MRTFA (myocardin related transcription factor A)
- MUC5B (mucin 5B, oligomeric mucus/gel-forming)
- MYCL (MYCL proto-oncogene, bHLH transcription factor)
- MYL10 (myosin light chain 10)
- NF2 (NF2, moesin-ezrin-radixin like (MERLIN) tumor suppressor)
- NFATC4 (nuclear factor of activated T cells 4)
- NPAS3 (neuronal PAS domain protein 3)
- NUP188 (nucleoporin 188)
- OCLM
- PCDHA5 (protocadherin alpha 5)
- PCNX1 (pecanex 1)
- PLEKHG3 (pleckstrin homology and RhoGEF domain containing G3)
- PMS2P3 (PMS1 homolog 2, mismatch repair system component pseudogene 3)
- POU4F2 (POU class 4 homeobox 2)
- PPP1R37 (protein phosphatase 1 regulatory subunit 37)
- PPP1R9A (protein phosphatase 1 regulatory subunit 9A)
- PTPN11 (protein tyrosine phosphatase non-receptor type 11)
- RBFOX1 (RNA binding fox-1 homolog 1)
- REPS1 (RALBP1 associated Eps domain containing 1)
- RIF1 (replication timing regulatory factor 1)
- RIN1 (Ras and Rab interactor 1)
- RNF126P1 (ring finger protein 126 pseudogene 1)
- RPLP2 (ribosomal protein lateral stalk subunit P2)
- RPS4Y1 (ribosomal protein S4 Y-linked 1)
- RPS6KA2 (ribosomal protein S6 kinase A2)
- S100A8 (S100 calcium binding protein A8)
- S100A9 (S100 calcium binding protein A9)
- SH3BP2 (SH3 domain binding protein 2)
- SIRPA (signal regulatory protein alpha)
- SIRT5 (sirtuin 5)
- SLC17A7 (solute carrier family 17 member 7)
- SLC35D1 (solute carrier family 35 member D1)
- SLC7A8 (solute carrier family 7 member 8)
- SLC9A5 (solute carrier family 9 member A5)
- SMIM14 (small integral membrane protein 14)
- SNHG14 (small nucleolar RNA host gene 14)
- SOAT2 (sterol O-acyltransferase 2)
- SPOCK2 (SPARC (osteonectin), cwcv and kazal like domains proteoglycan 2)
- SPRY4 (sprouty RTK signaling antagonist 4)
- SRGN (serglycin)
- STX2 (syntaxin 2)
- STX7 (syntaxin 7)
- TBL1Y (transducin beta like 1 Y-linked)
- TCF25 (TCF25 ribosome quality control complex subunit)
- TLR5 (toll like receptor 5)
- TMEFF1 (transmembrane protein with EGF like and two follistatin like domains 1)
- TPSG1 (tryptase gamma 1)
- TUBA3C (tubulin alpha 3c)
- TUBBP5 (tubulin beta pseudogene 5)
- USP46 (ubiquitin specific peptidase 46)
- XYLB (xylulokinase)
- ZNF862 (zinc finger protein 862)

Decreased expression (97):
- A4GALT (alpha 1,4-galactosyltransferase (P1PK blood group))
- AFAP1 (actin filament associated protein 1)
- ARHGAP4 (Rho GTPase activating protein 4)
- ARHGDIG (Rho GDP dissociation inhibitor gamma)
- B3GALT4 (beta-1,3-galactosyltransferase 4)
- C1orf56 (chromosome 1 open reading frame 56)
- CCDC69 (coiled-coil domain containing 69)
- CCDC71 (coiled-coil domain containing 71)
- CD80 (CD80 molecule)
- CDON (cell adhesion associated, oncogene regulated)
- CEL (carboxyl ester lipase)
- CEMIP (cell migration inducing hyaluronidase 1)
- CERS4 (ceramide synthase 4)
- CHST10 (carbohydrate sulfotransferase 10)
- CPPED1 (calcineurin like phosphoesterase domain containing 1)
- CYP2B7P (cytochrome P450 family 2 subfamily B member 7, pseudogene)
- DLEU2 (deleted in lymphocytic leukemia 2)
- DMTN (dematin actin binding protein)
- DNAJC28 (DnaJ heat shock protein family (Hsp40) member C28)
- DTX2 (deltex E3 ubiquitin ligase 2)
- EXD3 (exonuclease 3'-5' domain containing 3)
- FBXW12 (F-box and WD repeat domain containing 12)
- FLCN (folliculin)
- GABRB2 (gamma-aminobutyric acid type A receptor subunit beta2)
- GADD45G (growth arrest and DNA damage inducible gamma)
- GARRE1 (granule associated Rac and RHOG effector 1)
- GJA9 (gap junction protein alpha 9)
- GNG4 (G protein subunit gamma 4)
- GNG7 (G protein subunit gamma 7)
- GPR157 (G protein-coupled receptor 157)
- GPR21 (G protein-coupled receptor 21)
- GRPR (gastrin releasing peptide receptor)
- GTF2H3 (general transcription factor IIH subunit 3)
- GTPBP2 (GTP binding protein 2)
- H2AC15 (H2A clustered histone 15)
- H4C4 (H4 clustered histone 4)
- IRF2BP1 (interferon regulatory factor 2 binding protein 1)
- ITGA10 (integrin subunit alpha 10)
- ITPKB (inositol-trisphosphate 3-kinase B)
- KIF13B (kinesin family member 13B)
- KLHL25 (kelch like family member 25)
- KLHL28 (kelch like family member 28)
- KRABD4 (KRAB domain containing 4)
- LINC03124 (long independently transcribed non-coding RNA 3124)
- LY6D (lymphocyte antigen 6 family member D)
- LY6G6C (lymphocyte antigen 6 family member G6C)
- MRPL41 (mitochondrial ribosomal protein L41)
- MRPL52 (mitochondrial ribosomal protein L52)
- MVP (major vault protein)
- PAIP2B (poly(A) binding protein interacting protein 2B)
- PICK1 (protein interacting with PRKCA 1)
- PITPNM1 (phosphatidylinositol transfer protein membrane associated 1)
- PLA2G4C (phospholipase A2 group IVC)
- PLCXD1 (phosphatidylinositol specific phospholipase C X domain containing 1)
- PLD3 (phospholipase D family member 3)
- PODNL1 (podocan like 1)
- PRKCE (protein kinase C epsilon)
- RAB30 (RAB30, member RAS oncogene family)
- RAB3A (RAB3A, member RAS oncogene family)
- RAD54L2 (RAD54 like 2)
- RCAN3 (regulator of calcineurin 3)
- RIN2 (Ras and Rab interactor 2)
- RNF170 (ring finger protein 170)
- RNF2 (ring finger protein 2)
- RNF208 (ring finger protein 208)
- RPAP1 (RNA polymerase II associated protein 1)
- SCAMP5 (secretory carrier membrane protein 5)
- SDC3 (syndecan 3)
- SERPINA5 (serpin family A member 5)
- SETD1A (SET domain containing 1A, histone lysine methyltransferase)
- SIPA1 (signal-induced proliferation-associated 1)
- SLC38A12 (solute carrier family 38 member 12)
- SLC43A1 (solute carrier family 43 member 1)
- SLC7A2 (solute carrier family 7 member 2)
- SNAPC2 (small nuclear RNA activating complex polypeptide 2)
- SRPX (sushi repeat containing protein X-linked)
- STARD3 (StAR related lipid transfer domain containing 3)
- STIM1 (stromal interaction molecule 1)
- TCTA (T cell leukemia translocation altered)
- THNSL2 (threonine synthase like 2)
- TLR2 (toll like receptor 2)
- TRAPPC14 (trafficking protein particle complex subunit 14)
- TRMT2B (tRNA methyltransferase 2B)
- TRPC5 (transient receptor potential cation channel subfamily C member 5)
- TSPAN2 (tetraspanin 2)
- TWF2 (twinfilin actin binding protein 2)
- USB1 (U6 snRNA biogenesis phosphodiesterase 1)
- VPS39 (VPS39 subunit of HOPS complex)
- XRCC2 (X-ray repair cross complementing 2)
- ZBTB48 (zinc finger and BTB domain containing 48)
- ZIC3 (Zic family zinc finger 3)
- ZNF37BP (zinc finger protein 37B, pseudogene)
- ZNF41 (zinc finger protein 41)
- ZNF611 (zinc finger protein 611)
- ZNF623 (zinc finger protein 623)
- ZNF701 (zinc finger protein 701)
- ZNF747 (zinc finger protein 747)
